Organism: Mus musculus (genes given as human orthologs)
Source: ChEA3 benchmark signatures
Content: genes that go down after a single transcription factor is knocked out, knocked down or overexpressed (GEO study)

Genes (264):
A4GALT, AASS, ABCC8, ABLIM1, ADIPOR2, ADORA1, ADSL, AFG3L1P, AGPAT3, AIFM1, ANXA11, ARFGAP3, ARHGEF5, ARL6IP4, ATP6AP2, ATP6V0B, BAIAP2L1, BCAT2, BCKDHB, BEX1, CACNB3, CCDC28B, CCL5, CCT4, CD24,
CD72, CD79B, CEL, CELA1, CELA2A, CERK, CHCHD10, CLASRP, COCH, COIL, COL13A1, COL7A1, COMMD6, COMMD7, COPZ2, COQ9, CPSF3, CRCP, CRELD2, CSNK1G2, CSTF3, CTRB1, CTRL, CTSZ, CUZD1,
CYFIP2, DAP, DDT, DEFB1, DENND4C, DIO1, DMBT1, DNAJB1, DNAJB11, DNAJB2, DNASE1L2, DOHH, DPH5, DSCAML1, DUS1L, DUSP11, DUSP12, DYNLL2, ECE1, EEF2, ELAVL1, EMCN, ENTR1, ERGIC2, ERO1B,
ESRP1, EXT1, F11R, FABP3, FAH, FAM151A, FHDC1, FHOD3, FKBP11, FKBP1B, FKBP2, FKBP4, FRZB, FUT8, FXN, G6PC2, GADD45G, GATM, GBF1, GCAT, GGA2, GGT1, GIMAP1, GIMAP4, GMPPB,
GNMT, GORASP2, GSTK1, H1-2, HNRNPH3, HSPA1A, HSPA1B, HSPA8, HSPE1, HSPH1, ICAM2, IFT20, IGKC, IGLC2, IK, IL1R1, INTS3, IRF3, IRF8, JCHAIN, KAZALD1, KLK1, KYAT3, LAMB2, LDLR,
MANF, MARS1, MCFD2, MIEN1, MNDA, MROH1, MRPL23, MRPL28, MRPL4, MRPS34, MT1A, MT2A, MTCH2, MX1, NAA35, NABP1, NARS1, NDE1, NID2, NINJ1, NIT1, NKAIN1, NR1H3, NR4A1, NRP1,
NRTN, NUCB2, NUP93, NUPR1, OCEL1, ODC1, OGDH, OGFOD2, OSMR, OXCT1, PAPSS2, PARP6, PARP8, PCSK1, PDGFA, PDIA6, PDX1, PER2, PEX2, PHB1, PIGK, PIGR, PIK3C3, PLTP, PNLIPRP1,
PNLIPRP2, POMGNT1, PON2, PPP1R1A, PPRC1, PRADC1, PRDX6, PRKD1, PRMT1, PROM1, PRRG2, PRSS2, PRSS3P1, PSEN2, PTPN6, PTPRCAP, PTPRF, PTRH1, PXK, RAB24, RAD17, RANBP9, RASD1, RASIP1, RBM10,
RNASE1, RPL21, RPL7L1, RRBP1, RRP7A, S100A8, SAMM50, SEC61A1, SELENOT, SHISA5, SLC1A4, SLC22A23, SLC2A2, SLC35B1, SLC41A1, SMAP1, SMARCA2, SMARCE1, SMIM1, SNHG11, SPOCK2, SPRED2, SRA1, ST6GAL1, STAT1,
SUMF1, SYCN, TADA1, TARS1, TBL2, TBPL1, TEK, TESK1, TFF2, TH, THAP7, THRSP, TIE1, TMED3, TMEM150A, TMEM205, TMEM229B, TMEM50B, TOM1, TRADD, TRAF1, TRAPPC1, TSLIG3A, TSPAN33, U2AF1L4,
UBA5, UBXN4, UBXN8, UGGT1, UQCC2, UQCR11, VEGFA, VIL1, VMA22, VPS16, WARS1, WSB2, XBP1, ZG16

Experiment: MYC ACTIVATION  21 DAYS MOUSE GSE4356 CREEDSID GENE 754 DOWN
